Set: ciclacillin-3882
Species: Homo sapiens
Database: Harmonizome dataset CMAP Signatures of Differentially Expressed Genes for Small Molecules
Set type: small molecule perturbation
Association: gene-small molecule associations by differential expression of gene following small molecule perturbation
Measurement: gene expression by microarray

Increased expression (98):
ACKR5 ACP3 ADAM23 ANKLE2 AOC3 APAF1 APC ART1 ARVCF ATP6AP2 CAMK4 CD70 CD80 CFAP410 CLCN1 CLDN1 CNMD COL1A1 COL4A3 CPNE7 CYP27A1 DCAKD DCBLD2 DESI2 DLC1
DNAJA4 DTX3 ELOVL5 EPAS1 FBXL8 FGD1 FGFR2 FGFR3 FPR1 FUT2 FUT4 GLYR1 GRB10 GSPT2 GSTP1 GTF2A1 GUK1 H3C7 HOXA6 HOXD11 ICAM4 KCNN2 KDM5A LLPH LSS
MAP1LC3C MAPRE3 MDM2 MEF2C MIP MS4A1 MTCL2 MTMR1 MYL11 NDUFAF5 NR2E3 NUP188 OR10H1 OR12D2 PAK3 PDE1C PDE6G PDGFC PIP5K1A PLCL2 PPP2R5B PTGDS PTPN1 REM1 RPL7
SAPCD1 SERPINB5 SH3BP2 SPEG SVEP1 TCN1 TEX14 TIMP3 TMBIM1 TPM2 TRIB2 TTPA TUBA4B UBE3A UROD USP29 USP46 VCL WHRN ZIM2 ZNF358 ZNF484 ZNF682

Decreased expression (99):
CALML5, H2BC14, MAP2, ALOX12, NCALD, TNS2, KRT15, ARHGDIG, CRIP1, TARP, TMC5, VIM, APLP1, LHPP, C5AR2, ZNF747, ODAD2, FAM120C, FADS2, CIDEC, DGAT1, KRT13, NUDT18, BCO1, FGL1,
MMP15, WDR19, ZNF787, CATSPERZ, IL12RB1, CYP2B7P, NHERF2, AHNAK2, OR1D2, NOL10, SLCO2A1, ZNF324, SOX12, FRMD1, DUSP9, SIRT4, RAI2, ZKSCAN3, FBXW4P1, CCDC85C, PLEKHF1, RFNG, SERPINF1, CHRNA6, AMT,
TNFRSF14, DYRK3, FLCN, GABBR1, MVP, LOC729164, NFKBIL1, ZNF350, TUBA3C, PMCH, BST2, CACNA1H, SPTBN2, CNGB3, TCP10L3, MYO1F, NPPA, KLK8, TBC1D2, CIC, PPT2, TRIM21, KANSL1L, RAB3A, RSPH14,
EPHX2, FLJ11710, ARID3B, RALGPS2, TRPV6, GNA14, TFDP3, MMP2, MACROH2A2, TMEM121, SERGEF, PIM2, TSC22D4, C10orf95, BIRC7, RNF39, C22orf46P, DNAJC28, B3GNT3, RNF170, PLXNB3, CLCN2, CYP2R1, ZNF76
